# EY 1 003

Organism: Homo sapiens
Source: Enrichr library LINCS L1000 Chem Pert Consensus Sigs
Set type: genes differentially expressed after treatment with a drug or compound
Resource: https://maayanlab.cloud/sigcom-lincs/#/Download

Up-regulated or higher (248):
CTSH, IKBKE, FABP7, CHPT1, CP, KLK10, OXA1L, SCPEP1, ANXA6, DNM1L, WFDC1, HSPA6, GGA3, MAGEA12, TAGLN, GZMK, MAP7, LIPG, CEACAM5, SECTM1, BEX4, HIGD2A, MAGEA6, TJP2, NUAK1,
KRAS, JCHAIN, PLA2G2A, NUCKS1, SAMHD1, SLC47A1, SCD5, PIK3R1, SUCLG2, PLN, ENC1, CXCL10, CASP10, REPIN1, MAGEA3, KRT15, IRAK3, MXRA7, DYSF, WFDC2, SGK1, DDX3Y, CCNB1, CIAO3, MYH11,
ELOVL5, FGL2, NDRG2, TLE5, ALG6, SERHL2, MLF1, STAP2, PTGDS, TIMM9, KLF4, IL32, CD200, STAG3, MB, CXCL9, COL3A1, KRT18, NFAT5, LMNB1, PTP4A3, EPCAM, FILIP1L, RFTN1, SORD,
CORO1B, KLK3, PLAT, MMP11, TIMP1, TFPI2, MYH10, C1S, ZNF106, LSM5, C3, EHF, CX3CR1, KRR1, EIF1AY, ARF3, FASN, FYB1, SPDEF, RCN2, MRPS2, A2M, RELB, NUSAP1, SORBS2,
ARL6IP5, C2CD5, FKBP1A, LYN, PCLO, TRIP6, TFF3, TACSTD2, MRPS35, TPPP3, SPRY4, TSPAN4, C1RL, MBP, C1R, COBL, TMEM176B, ESRP1, ANO1, RIPK4, TMC6, CCL21, NID2, PAEP, CD47,
TUBB6, CLEC11A, ALOX5, LIMCH1, SERPINA3, SPON1, GCH1, CD14, SCGB1D2, RPS4Y1, TMEM158, KLK2, HLA-DQA1, SAMD4A, PLEKHA5, SPARC, ALDH3A2, CD27, EXPH5, CCL19, COL15A1, SERPINF1, CD81, KLK11, CST3,
CHP1, SSX1, STEAP1, RELN, STAP1, KCNN2, SERPINA1, ISG20, PODXL, MSLN, PRKAR2B, NNMT, PCNA, GNAS, CLDN7, HSPB8, COCH, PCYOX1L, PDLIM3, BTBD3, HMGCS2, CAPN1, STK10, ASPN, LGALS1,
CLDN4, SCGB2A1, DLK1, GGH, IL27RA, SNX10, IPO7, ZDHHC4, CNIH1, BMP7, ATP5F1E, COL9A3, MEF2C, STUB1, LGALS2, TBC1D4, AEBP1, INSIG1, NCALD, SH2B3, ZFPM2, NUP85, USP9Y, PSIP1, PCLAF,
JUP, HLA-DMB, TRPM4, DLD, PCP4, GABRA1, GNA14, BASP1, MARCKSL1, S100A2, RDH11, SYNGR2, KDM5D, WSB2, PLXNC1, MUC5B, SOD2, SYNGR3, CLCA1, ADAM19, FOSB, CLEC7A, NKX3-1, SPARCL1, RGS10,
CES3, CTSL, RUFY3, FCGBP, KRT17, SLC15A2, THBS2, SIK1, PEG3, LDHB, SEL1L3, TCF4, PRAME, SLC44A4, MED13L, ITPR1, PLPP2, SMPDL3A, CCN1, CDH18, UGT2B28, CCNG1, PLXDC1

Down-regulated or lower (243):
PCSK5, MOSPD1, MT1H, APOA1, ACOX2, OFD1, IKZF1, MEIS2, PTP4A1, ELL2, SCG2, PPBP, LYPD1, ADA, FABP4, PTHLH, RBMS1, TANK, SNAP25, ADM, PTGER4, GATA6, PEG10, MGLL, CRIM1,
MFAP2, MXI1, ZNF586, SRC, TP53I3, CIDEC, SLC7A11, ZNF200, CARMIL1, PPP1R1A, PHLDA1, JAM2, PRDX2, SV2C, SERPINB1, RAB23, ADH1B, LAMP1, TKTL1, CXCL14, SMAD6, GPER1, ADAM12, MT1M, ID4,
STK39, CITED2, CARD10, DHDDS, GNA15, CHRDL1, RRAGC, TGFBR3, CLC, CHGB, SIX2, HSPA13, EREG, CD40, S100A12, ADAR, TMEM164, GLUD2, MT1E, DKK1, BATF, STC2, TUBA4A, CRABP2, STK17A,
LIPF, NFATC3, EIF5B, TWIST1, GPC3, ITGAE, PFKFB3, NUDT9, LYZ, SOWAHC, RAB11FIP1, SH3BGRL3, TM4SF20, MMD, POGLUT2, MCOLN1, APOB, MEOX2, MT1G, AKR1C1, LPCAT1, GPX7, HERC5, CDC20, SMC1A,
ENPP4, HIKESHI, FOXD1, IL1R1, ADIPOR2, IL18R1, PPP1R3C, BPGM, TNFRSF12A, MT2A, IGLL1, SPINK1, LAMP3, RPS6KA2, LIMA1, APOE, PCSK1N, STMN2, CEACAM6, IGFBP6, SDC4, PGC, SERPINB2, PSAT1, PSMC3IP,
NDRG4, ADIPOQ, GRB7, INSIG2, PTPN13, PLIN2, IFRD2, TPBG, PPP3CC, CHI3L1, THBD, RAB9A, CCL4, SDC1, GSDME, AKR1C3, DNTT, ABCC3, TGFBR2, ANPEP, SH3YL1, RNASE1, TFF2, ALCAM, DNAJC6,
DAPK1, SEMA3C, STAT4, AK4, AHR, SLC6A8, TBX21, CADM1, DENND1B, HACD2, APOC3, MAMLD1, PLXNA3, VKORC1, KLF7, GPD1, MT1F, GPM6B, ALB, SFRP1, EPAS1, ZDHHC6, MCTP1, ELANE, TM4SF4,
CHEK1, E2F2, COG7, SLC16A1, DDIT3, SST, CEACAM8, XCL1, MN1, KDM3A, MT1X, CCDC92, CTSG, ASAP2, TRPS1, FEZ1, CDR2, AHNAK2, IVNS1ABP, NTS, HAS2, GPR88, RBP4, RUNX3, MT1HL1,
BEX1, NEDD4, ID1, GABARAPL2, PDGFC, SLC1A5, ENO2, MS4A3, AKR1C2, HILPDA, CTSC, PRG2, PENK, ALDH18A1, STOM, DEFA4, CYP1B1, EML1, MDFIC, CRYAB, LPL, DHRS9, GATA3, SEMA3B, CPD,
ZNF395, ZFP36L2, WNT5A, SLC7A1, VAMP8, PIR, EFEMP1, ABCC5, ADAT1, IFI44, TMEM185B, GLIPR1, S100P, RBM34, G0S2, SLC30A1, CLEC3B, PRTN3
